# AC-71-VV28_10uM

Organism: Homo sapiens
Source: Harmonizome dataset NIBR DRUG-seq U2OS MoA Box Gene Expression Profiles
Set type: drug perturbation
Association: gene-drug perturbation associations by differential expression of gene following drug perturbation
Measurement: gene expression by RNA-seq

Dose=10uM, 2-(4-(2-Chloro-4-((1-(methylsulfonyl)piperidin-4-yl)methyl)phenoxy)piperidin-1-yl)-5-ethylpyrimidine, GPR119 agonist targeting GPR119 (Novartis, 44237714)

Increased expression (34):
- MYL6 (myosin light chain 6)
- UBA52 (ubiquitin A-52 residue ribosomal protein fusion product 1)
- DDIT4 (DNA damage inducible transcript 4)
- APRT (adenine phosphoribosyltransferase)
- KRT81 (keratin 81)
- SCD (stearoyl-CoA desaturase)
- S100A9 (S100 calcium binding protein A9)
- RPL18A (ribosomal protein L18a)
- CRYAB (crystallin alpha B)
- BLVRB (biliverdin reductase B)
- ERG28 (ergosterol biosynthesis 28 homolog)
- FASN (fatty acid synthase)
- FDFT1 (farnesyl-diphosphate farnesyltransferase 1)
- MVD (mevalonate diphosphate decarboxylase)
- EIF4EBP1 (eukaryotic translation initiation factor 4E binding protein 1)
- RPS9 (ribosomal protein S9)
- DHCR7 (7-dehydrocholesterol reductase)
- RPL28 (ribosomal protein L28)
- MYL2 (myosin light chain 2)
- PROM2 (prominin 2)
- SLC25A1 (solute carrier family 25 member 1)
- HDAC5 (histone deacetylase 5)
- LMBR1 (limb development membrane protein 1)
- LGALS3BP (galectin 3 binding protein)
- RPS2 (ribosomal protein S2)
- NUPR1 (nuclear protein 1, transcriptional regulator)
- ZNF384 (zinc finger protein 384)
- VRK1 (VRK serine/threonine kinase 1)
- RPL30 (ribosomal protein L30)
- JUND (JunD proto-oncogene, AP-1 transcription factor subunit)
- REXO2 (RNA exonuclease 2)
- UBXN6 (UBX domain protein 6)
- RPL8 (ribosomal protein L8)
- DLL1 (delta like canonical Notch ligand 1)

Decreased expression (23):
JPT1 ELAVL1 DNAJA1 TUBA1C HNRNPA2B1 MAGEA3 HSPA8 PFDN4 RUVBL1 VDAC3 CANT1 ATG3 RABGGTB PHF19 TUBA1B TUBB4B FRMD6 POLR2F MED30 SMIM10L1 SRSF9 AIFM2 STRIP1

Link: https://pubchem.ncbi.nlm.nih.gov/compound/44237714
